Organism: Homo sapiens
Source: Harmonizome dataset LINCS L1000 CMAP Chemical Perturbation Consensus Signatures
Set type: small molecule perturbation
Association: gene-small molecule associations by differential expression of gene following small molecule perturbation
Measurement: gene expression by L1000 assay

Increased expression (303):
RAB11FIP2, NNT, RPS4Y1, MNAT1, PRR15L, UTP18, NOTCH1, TNFRSF21, RRAGB, FBXO11, FSD1, TTC28, TMEM176A, SLC12A7, NLGN4Y, MYO15A, GATM, C5AR2, ZMYM6, TRAPPC3, PLCB1, QSER1, TNIP1, TOX3, STX6,
GJC1, ZNF280B, SERPINF1, CAMKMT, PZP, TMEM176B, ZFYVE9, PCNA, WASF1, ABI1, IFT81, FBXO40, CEP72, CNTLN, LAMA4, LOC100130331, GNA14, CAMSAP2, AOC4P, ELF2, SALL2, SLC5A7, EMX2, ZBED4, NCK1,
SLC22A2, SUB1, FBXL5, FBXW4P1, UGP2, TMEM183A, MUC5B, ZMAT4, KDM5D, FBXL7, BTBD3, CEP135, CDKL3, AGXT, MKKS, PPFIA4, PRKAB2, MNS1, MYCL, ALMS1, MCM9, RAD51AP1, CTDNEP1, ZNF248, L2HGDH,
ALK, FBXL14, NISCH, TFF3, SNRPB, FAM124B, SPART, MATN1, IDH3B, BPHL, BRIX1, PGAP4, ULK2, DDX43, ASCL3, ZMYM4, SPINK5, AKAP12, SPACA1, TSPAN9, WDR41, GRIA3, HSPA2, DHX35, IFT52,
CHN1, DAXX, CSNK1G3, USP9Y, KCNC3, DNMT3A, FAM149A, OR52A1, PMS2P4, EPS8, ZNF442, UNC13A, SLC22A7, SH3BP4, CTNNAL1, DDX3Y, CYP2D7, LRRC49, OR5I1, HMGXB3, MAGEL2, CLXN, PPP6C, SKIL, DPYSL4,
SEPTIN11, FAM76A, SOD2, TTTY15, PHC1, PMCH, FAM13A, EIF3M, SNCAIP, BMERB1, LRP12, SERPINA10, TRAF5, TRAK1, PKD2L2, BMP5, HECW1, STC1, VPS26C, ZNF8, IKZF2, ANKRD36, ATP2C2, TRIT1, SPATA31F2P,
TOR1AIP1, MPL, HLA-F-AS1, ANXA4, ZDHHC6, CLMN, DUSP10, ZCCHC14, ANKS1B, NRTN, PFN1, GNE, CCDC181, OCA2, BBS7, EIF1AY, WDHD1, MSL3, CEP70, UBE2E1, CDK3, ZFP37, CDC42BPB, ZNF337, INHBC,
LRP2BP, FGF7, SHROOM2, GTF2A1, PDGFC, GPR63, CAPRIN1, HOXB9, CFDP1, C2CD5, LRIG2, ZSCAN18, SUMO3, VASH2, ZDHHC13, LAD1, ZNF329, STARD8, RAB4A, RCAN3, MTARC2, TAAR5, DTX2, PRR14L, KRTAP2-4,
RHBG, RSL24D1, TFF1, ZNF682, BTF3P11, PRPS1, MSH3, SOX13, FBXW10B, GFRA1, SGCD, TCP10L, PRKG1, FUT2, DEDD, SLC25A30, COPS2, SERPINB7, TJP3, CACNA2D2, LRRC37A4P, STRAP, MTHFD1, SAA4, VGLL3,
TAS2R14, AOX1, ODAD2, ZNF770, TIMM50, POLE2, RPUSD2, HACD3, TACC2, CD83, MMUT, FZD3, PTENP1, SCAI, ITGB1, CEP112, ZNF112, TOMM20, UBA5, SNX11, CCT4, MAGEA10, CUL9, SEPTIN9, ZNF711,
ARL3, DNAI2, PRDM9, RFX3, WNT16, CBLN1, BICRA, MAP7D3, ADGRL3, GH2, TCHH, GEMIN7, CERS6, PTPRA, CACNA1G, POGLUT2, HK1, OTUD3, DCAF1, GPHN, THAP11, GIT1, DST, MYEF2, CTLA4,
ZNF204P, SPATS2, TBC1D31, STAM, IFT88, GPATCH2, YRDC, KCNK10, ADSL, DRC4, VIM, HOXC10, SDC2, CCT2, COTL1, UBXN6, WAC, THSD7A, ZNF606, USP36, F7, PRL, POLI, APIP, PPM1E,
TFR2, GOLGA8H, HARS1

Decreased expression (302):
MRPS16, HAT1, DNAJB6, BTD, ABCC5, KRTAP5-9, TMX2, XIC, DYNC1I2, APOL6, SLC5A6, DNAJA3, C3orf36, GTPBP3, ADRB2, NR2F6, FASTKD1, PREB, STYXL1, EXTL1, NDUFA8, YIF1A, SOCS2, STK3, CRYBA4,
GHITM, NR5A1, EIF5B, CASP7, EIF2B4, TLR4, NINJ2, GGTLC2, AVP, PPIG, OSGEP, STT3A, CAMK2G, PRDM11, NUDCD3, VPS33A, NUDT7, PTCRA, GRAP2, RBM26, SSB, FICD, RPS2, KLK5, PGAM1,
TARP, PDXK, PRKCQ, HAND2, SLC35A3, P2RY2, CTRL, CHCHD3, ID3, MRPL28, DLG5, DNASE1L2, COX8A, PLCD1, ENOSF1, ATP5ME, TP53TG1, VTCN1, APOL2, THOC2, MRPS33, RPL30, ALX3, E2F2, MRPL20,
TBC1D22A, USP25, DNASE1, FKBP2, ZNF576, ORMDL2, ITGAV, GPR20, ZNF593, APOL5, IFI30, TCTN2, P4HTM, NAGPA, CEP192, ABCC2, GMFG, BAZ1A, VDAC2, LUC7L, SSR4, ABCA4, LRPAP1, STARD7, ASCC1,
DNAJC9, IFNW1, PDE6A, ABCB1, DRD3, FOXK2, FAM149B1, NPY, FASLG, GFRA2, CTSG, HES1, FLII, ZNRD2, LIM2, PDIA2, SMC1A, ATP1B3, FH, TECR, CCR6, RPL21, HEYL, WNT10B, MYH1,
PRPF40A, MPHOSPH8, QPCTL, AURKAIP1, SLC37A4, NDUFB7, DPP3, RABIF, CTDSPL, CRYGC, SLC25A28, PUS3, BST2, RPL27A, APOBEC3C, RPS27A, CLCF1, SAC3D1, GOLGA3, RCC1L, BUD23, DDX21, ANKRD46, LST1, UBE2I,
CNOT4, LUC7L2, OVOL1, OPRL1, RPS24, ATP5MF, CNTNAP2, NCAPG2, MYOM2, MT2A, TSLIG3A, HSD17B1, ANAPC5, HSD3B2, HSF4, PARP2, SCARA3, PSMA7, DRD2, BAIAP3, ACSL5, TRIM5, PLAU, PALMD, RNF216,
DNAJC6, DPAGT1, SP140L, APOBEC2, MYBPC2, WBP4, GTPBP4, CYTL1, HTRA2, FKBP11, SOWAHC, NDUFB8, CDIP1, AVIL, ANXA3, CENPO, CBARP, GNRH2, NSDHL, APOA4, DRD4, PPIL6, DGAT1, SMARCAL1, LCT,
NSUN5, ANTKMT, ARSA, ALLC, SEPTIN4, PSKH1, TNPO3, ACR, CCN6, GORASP2, NDUFAF3, TCTN1, FAF2, GJA1, MALL, COX7C, BAD, ZNF552, LMO3, RGS11, SMPDL3B, RAB31, UGGT1, KCNK3, CNPY2,
TSPAN14, UBE4A, PAM16, PARP6, TTC1, IFIT3, VPREB3, NDRG4, TBL1X, ESRRA, TGM5, MAGT1, TGS1, CCDC51, GLI3, ARAP2, MRPL33, ZNF835, MAST1, MRPL49, CRHR1, CRLF1, HGH1, PRRG1, HMX1,
MXRA8, EPHA4, RPS18, HBD, CLEC2D, NUCB2, COASY, PIK3R2, WNT11, PROSER1, MUS81, RPLP0, PAFAH2, CEBPE, MFGE8, SLC35F6, KLHL21, GPD1L, MACROH2A2, CLCA1, DOK4, FASTKD4, NAAA, ITPRID2, STUB1,
MYL7, RER1, NT5M, CST7, OBI1, COX6A1, NCOA4, ELANE, UBE2D4, LSM4, TELO2, COX6B1, DHCR24, TPD52, CPNE6, OR1A2, PLEKHG3, C11orf68, TNFRSF12A, CFAP70, DLAT, GLA, METTL5, SIGLEC15, TRIM21,
CIAO3, IL9R

Gene list: LIVF001-002
